Organism: Homo sapiens
Source: Enrichr library LINCS L1000 Chem Pert
Set type: genes differentially expressed after treatment with a drug or compound
Resource: https://clue.io/

Up-regulated or higher (47):
- AP1S1 (adaptor related protein complex 1 subunit sigma 1)
- APEH (acylaminoacyl-peptide hydrolase)
- API5 (apoptosis inhibitor 5)
- ATP2B2 (ATPase plasma membrane Ca2+ transporting 2)
- BAIAP2 (BAR/IMD domain containing adaptor protein 2)
- CASKIN2 (CASK interacting protein 2)
- CD320 (CD320 molecule)
- CEP97 (centrosomal protein 97)
- CIB2 (calcium and integrin binding family member 2)
- COPZ2 (coat protein complex I subunit zeta 2)
- CYP3A43 (cytochrome P450 family 3 subfamily A member 43)
- DR1 (down-regulator of transcription 1)
- FGA (fibrinogen alpha chain)
- G6PC2 (glucose-6-phosphatase catalytic subunit 2)
- IMPG1 (interphotoreceptor matrix proteoglycan 1)
- KAZN (kazrin, periplakin interacting protein)
- KCNMA1 (potassium calcium-activated channel subfamily M alpha 1)
- KPNB1 (karyopherin subunit beta 1)
- LAMA5 (laminin subunit alpha 5)
- LARP1 (La ribonucleoprotein 1, translational regulator)
- MARF1 (meiosis regulator and mRNA stability factor 1)
- MEAK7 (MTOR associated protein MEAK7)
- MPZL1 (myelin protein zero like 1)
- NQO2 (N-ribosyldihydronicotinamide:quinone dehydrogenase 2)
- NRXN2 (neurexin 2)
- OGFRL1 (opioid growth factor receptor like 1)
- PAIP1 (poly(A) binding protein interacting protein 1)
- PDS5A (PDS5 cohesin associated factor A)
- PLSCR2 (phospholipid scramblase 2)
- PPP2R5A (protein phosphatase 2 regulatory subunit B'alpha)
- PRG4 (proteoglycan 4)
- PSMA7 (proteasome 20S subunit alpha 7)
- PTK2B (protein tyrosine kinase 2 beta)
- RIMS2 (regulating synaptic membrane exocytosis 2)
- RNASEH2A (ribonuclease H2 subunit A)
- SH2D3A (SH2 domain containing 3A)
- SLC29A1 (solute carrier family 29 member 1 (Augustine blood group))
- ST6GAL1 (ST6 beta-galactoside alpha-2,6-sialyltransferase 1)
- TDRD3 (tudor domain containing 3)
- TP53BP2 (tumor protein p53 binding protein 2)
- TSR3 (TSR3 ribosome maturation factor)
- WIPF1 (WAS/WASL interacting protein family member 1)
- XK (X-linked Kx blood group antigen, Kell and VPS13A binding protein)
- ZNF33B (zinc finger protein 33B)
- ZNF365 (zinc finger protein 365)
- ZNF638 (zinc finger protein 638)
- ZZEF1 (zinc finger ZZ-type and EF-hand domain containing 1)

Down-regulated or lower (73):
ABCA2 ABCC6 ACAT2 ADM AKAP7 AMIGO2 ARSD ATG9A ATP2B3 ATP6V1A BCLAF1 BMAL1 BMP7 BNIP3L BOP1 CACNA1G CALCOCO1 CASP3 CCDC121 CCDC25 CCHCR1 CCPG1 CD207 CD55 CD59
CLCN7 COLGALT2 CREB3L1 CRELD2 CSN2 DCAF11 DLEC1 DPT EPS15 ESR1 EYA2 FJX1 FSTL3 GART GNAS GOLGB1 GTF2H2B HAX1 HMGCR HMGCS1 HTR3A IFNA2 IGFBP1 IGFBP2 INPP1
ISL1 KHDC4 LSR MAPKAPK5 METRN NTRK2 OXA1L PDE4DIP PDIA6 PIN1 PNKP PTPRJ RAB4A REX1BD RXYLT1 SIRT3 SLC37A4 TSEN2 USP6NL USP7 YJU2 ZC3H7B ZNF586

Gene list: CPC012 NPC 24H-t5220758-10.0
